Organism: Homo sapiens
Source: Enrichr library LINCS L1000 Chem Pert
Set type: genes differentially expressed after treatment with a drug or compound
Resource: https://clue.io/

Up-regulated or higher (55):
- IL17RB (interleukin 17 receptor B)
- NPTN (neuroplastin)
- ITPR1 (inositol 1,4,5-trisphosphate receptor type 1)
- HTR5A (5-hydroxytryptamine receptor 5A)
- NPEPL1 (aminopeptidase like 1)
- H1-10 (H1.10 linker histone)
- SLC5A6 (solute carrier family 5 member 6)
- PKLR (pyruvate kinase L/R)
- OGT (O-linked N-acetylglucosamine (GlcNAc) transferase)
- CASP1 (caspase 1)
- IFNAR1 (interferon alpha and beta receptor subunit 1)
- WSB2 (WD repeat and SOCS box containing 2)
- FADS1 (fatty acid desaturase 1)
- KRT4 (keratin 4)
- HACL2 (2-hydroxyacyl-CoA lyase 2)
- IL16 (interleukin 16)
- BICD2 (BICD cargo adaptor 2)
- NRXN2 (neurexin 2)
- DYRK2 (dual specificity tyrosine phosphorylation regulated kinase 2)
- EPHA3 (EPH receptor A3)
- REEP4 (receptor accessory protein 4)
- PPM1G (protein phosphatase, Mg2+/Mn2+ dependent 1G)
- RPA1 (replication protein A1)
- ARL4C (ARF like GTPase 4C)
- MSX1 (msh homeobox 1)
- PRPF18 (pre-mRNA processing factor 18)
- POU4F2 (POU class 4 homeobox 2)
- ATXN2L (ataxin 2 like)
- INF2 (inverted formin 2)
- EXOG (exo/endonuclease G)
- IREB2 (iron responsive element binding protein 2)
- NTRK2 (neurotrophic receptor tyrosine kinase 2)
- WNT7A (Wnt family member 7A)
- SNHG20 (small nucleolar RNA host gene 20)
- RREB1 (ras responsive element binding protein 1)
- RGS5 (regulator of G protein signaling 5)
- CD40 (CD40 molecule)
- CLN8 (CLN8 transmembrane ER and ERGIC protein)
- NOP14-AS1 (NOP14 antisense RNA 1)
- ARID4B (AT-rich interaction domain 4B)
- IGKC (immunoglobulin kappa constant)
- MTHFD2 (methylenetetrahydrofolate dehydrogenase (NADP+ dependent) 2, methenyltetrahydrofolate cyclohydrolase)
- CNPPD1 (cyclin Pas1/PHO80 domain containing 1)
- IGF1R (insulin like growth factor 1 receptor)
- FRMPD4 (FERM and PDZ domain containing 4)
- TANC2 (tetratricopeptide repeat, ankyrin repeat and coiled-coil containing 2)
- LAMB4 (laminin subunit beta 4)
- PTMA (prothymosin alpha)
- ING1 (inhibitor of growth family member 1)
- CAD (carbamoyl-phosphate synthetase 2, aspartate transcarbamylase, and dihydroorotase)
- DCUN1D4 (defective in cullin neddylation 1 domain containing 4)
- EDA2R (ectodysplasin A2 receptor)
- AGL (amylo-alpha-1,6-glucosidase and 4-alpha-glucanotransferase)
- ADCY9 (adenylate cyclase 9)
- C5 (complement C5)

Down-regulated or lower (36):
ADCK2, AKT3, ARHGAP25, ASCL1, ATP9A, B3GNT3, BCAT2, BEX4, C2orf68, C6orf62, CBFA2T2, CCDC15, CCL5, COMMD4, CPNE6, CRISP3, CRK, EIF1B, EMX1, ERN1, ESRRA, FADS3, GGCX, GH1, GINS2,
GNG5, HADHB, HCG4B, ICAM1, IGF2BP2, KIAA0319L, MTCL1, PDE4DIP, RENBP, RETREG2, RPL39L

Set: CPC019 HEPG2 6H-BRD-K05197617-10.0
